Organism: Rattus norvegicus
Source: Enrichr library DrugMatrix
Set type: genes differentially expressed in rat or human cells and tissues after a compound
Resource: https://ntp.niehs.nih.gov/drugmatrix/

Up-regulated or higher (219):
Abhd17c, Abhd2, Acads, Acsl1, Acta1, Acta2, Acy1, Adam15, Ahcy, Ak2, Ak3, Anpep, Apoa1, Apoa2, Apoc1, Arfgef1, Arl8b, Arpin, Atp6v0b, Bag3, Banf1, Bri3, Bzw1, C13h1orf115, C1qbp,
Canx, Casp7, Ccdc47, Ccdc51, Ccn2, Ccng1, Cd2ap, Cd63, Cdh1, Cdkn1a, Chac1, Chmp5, Clta, Cltc, Cnn3, Cnppd1, Copb2, Cops4, Coq4, Ctf1, Ctsf, Ctsl, Dclre1a, Ddi2, Dennd5a,
Dgat2, Dnase2b, Dnpep, Dohh, Dot1l, Dsp, Dusp22, Dusp3, Eef1b2, Eif4e2, Enc1, Erlin1, Etf1, Fads1, Fads3, Fahd2a, Fam107b, Fat1, Fetub, Gabarap, Gadd45a, Gars1, Gdi2, Gfer, Glmp,
Glod5, Gpnmb, Gpx2, Grn, Gspt1, Gstp1, Hao2, Hbs1l, Hcfc1r1, HIAT1, Hmga2, Hmgn1, Hprt1, Hspa5, Hspa8, Hspb8, Iars1, Ifrd1, Itih4, Kcna2, Klf4, Klf6, Kmt5c, Lamtor1, Lrrc42,
Lurap1l, Lypla2, Manba, Mapk6, Mgat3, Mgat4b, Mgmt, Mif, Minpp1, Mrpl41, Mterf4, Mthfd2, Mtus1, Myadm, Myh9, Nek9, Ninj1, Nme1, Nr0b2, Nupr1, Pacc1, Pccb, Pelo, Pgap6, Pitrm1,
Pkp2, Plbd2, Plk2, Plpp5, Pmvk, Pnpla2, Polr3a, Popdc2, Ppp2cb, Prkci, Psma1, Psmb7, Psme3, Ptpn11, Ptprj, Rab6a, Ran, Rbm10, Reep6, Rfwd3, RGD1565157, Rnf130, Rpl10, Rpl10a, Rpl12,
Rpl23, Rpl6, Rps11, Rps15, Rps19, Rps6, Rps8, Rrp7a, Rsad2, Rufy1, Sars1, Sc5d, Scamp2, Sdcbp, Sdhb, Sec22b, Selenop, Serp1, Serpina3n, Sertad1, Sf3b2, Skap2, Skic8, Slain2, Slc2a1,
Slc3a2, Smim14, Spp2, Srsf11, Ssr2, Stap2, Stat3, Stbd1, Stk10, Stmn1, Sult1a1, Tagln, Tbca, Timm13, Timm8a1, Tm4sf4, Tmed10, Tmem147, Tmem222, Tmem256, Tpp1, Trappc10, Tsku, Tubb4b, Tubb5,
U2surp-ps1, Uap1l1, Ube2j1, Ube2j2, Ubl3, Ugdh, Ugp2, Uso1, Vdac2, Vegfa, Vkorc1, Vmp1, Vps11, Wbp2, Wdr83os, Yars1, Ywhag, Zeb1, Zfp688

Down-regulated or lower (381):
Acaa1b, Acadl, Acadvl, Actl6a, Actr10, Adipor2, Adm, Adora1, Agrn, Ajuba, Akr1a1, Akr7a3, Alb, Alg5, Ammecr1l, Anxa5, Apcs, Aplf, Apoe, Arhgef7, Arv1, Atg12, Atp1b3, Atp5f1a, Atp5f1d,
Atp5mc2, Atp5pb, Atp5po, Atp6ap2, Atp6v1f, Azgp1, Babam1, Babam2, Bcas2, Bms1, Bsg, Btf3, Bud31, C1h11orf98, C1s, C4bpa, C5h1orf174, Calm2, Carhsp1, Cavin3, Ccdc86, Ccnl1, Ccz1, Cd14, Cd302,
Cdc42, Cdc50a, Cdipt, Cdv3l1, Ces1c, Cfi, Cfl1, Churc1, Cideb, Clk2, Clu, Col4a1, Commd8, Comt, Comtd1, Cops6, Cops9, Cox7b, Cp, Cpb2, Cr1l, Crem, Cstb, Cul3, Cuta,
Cxcl1, Cxcl16, Cycs, Cyp1a1, Cyp1a2, Cyp2c11, Cyp2c22, Cyp2c6, Cyp2e1, Cyp3a18, Cyp51, Dars1, Ddx50, Ddx6, Decr1, Depp1, Dhrs1, Dnajb9, Dnajc15, Dnttip2, Dpp4, Dync1i2, Dync1li2, Dynll1, Ebpl,
Eif2s1, Eif4a1, Eif4ebp1, Eif4g2, Enpp3, Ephx1, Ephx2, Erp29, Esam, Ethe1, Fabp1, Fabp7, Fam111a, Fam98a, Fbxw5, Fcf1, Fcgrt, Fgb, Fnbp4, Fth1, Fuca1, Galnt2, Gamt, Gbe1, Gc,
Gnb1, Gpat4, Grhpr, Grk2, Gstm1, Hadh, Hadhb, Havcr1, Hdhd5, Hmgn3, Hmox1, Hnrnpk, Hnrnpm, Hp, Hrg, Hsbp1, HSD3B, Hspe1, Il15, Irak1, Isy1, Itpa, Jagn1, Jtb, Kat2b,
Kdelr2, Kgd4, Lage3, Lamp1, Lamtor2, Larp7, Lcat, Lcn2, Ldha, Lgals3, Lgals3bp, Lman1, Lmbrd1, LOC120101643, LOC120102456, Lrrfip2, Ltap1, Lyar, Manbal, Manf, Map2k1, Map3k12, Mast4, Mdh2, Memo1,
Mgat1, Mgst1, Mmp14, Mogs, Mpnd, Mpst, Mrpl11, Mrpl15, Mrpl17, Mrpl18, Mrpl28, Mrpl30, Mrps12, Mrps24, Mrps33, Mrps5, Mrps7, Mtarc2, Mtdh, Naxe, Ncln, Ndfip1, Ndufa3, Ndufa5, Ndufaf8,
Ndufb7, Ndufb8, Nedd8, Nfe2l2, Nherf1, Nit2, Nlgn2, Nme2, Nme3, Nob1, Nomo1, Npm1, Nqo1, Nsa2, Nubp1, Nup37, Odc1, Orm1, Osgin1, P4hb, Pabir1, Pah, Paics, Palm2akap2, Parp2,
Pawr, Pcbp1, Pdcd6, Pdcd6ip, Pdia3, Pdrg1, Pecr, Pgam1, Pgk1, Pgm2l1, Phb2, Pitpnb, Plcg1, Plrg1, Pmm2, Pnrc1, Pnrc2, Pole4, Polr2g, Ppa1, Ppdpf, Ppp1ca, Ppp1cc, Pqbp1, Prdx1,
Prdx2, Prkd2, Proc, Prodh2, Psma6, Psmb3, Psmb9, Psmc1, Psmc2, Psmc4, Psmd13, Psmd2, Psmd5, Psmd6, Psme1, Psme2, Ptgr1, Pts, Pttg1ip, Purb, Rab17, Rack1, Rarres2, Rbbp7, Rbis,
Rbm17, Rbm8a, Rbp1, RGD1563521, RGD1564906, Rheb, Rnf128, Rnf19a, Rnf7, Rnls, Rpl21, Rpl32, Rpl35a, Rpl39, Rps10, Rps17, Rps20, Rps3a, Rpsa, S100a16, S100b, Sccpdh, Scp2, Sdf2l1, Sdf4,
Sec11a, Selenbp1, Selenoh, Selenow, Serpina3c, Serping1, Sert1, Sft2d1, Sft2d2, Sh3bgr, Slc22a1, Slc22a18, Slc25a3, Slc31a2, Slc66a3, Smim7, Smpd1, Snrnp27, Snrpel1, Sod1, Sptbn1, Stmp1, Stt3b, Stx4, Sub1,
Sult1e1, Dst, Swi5, Tacr1, Tagln2, Taldo1, Tars1, Tceal9, Tcp1, Tent2, Tes, Tgm2, Thoc5, Timm23, Tmed9, Tmem128, Tmem43, Tmem50a, Tmod3, Tnfrsf9, Tor1a, Tpm4, Tpt1, Trappc1, Trappc5,
Tsc22d1, Ttc1, Tulp3, Txn1, Txndc15, Ube2g1, Ube2g2, Ube2v2, Ubl4a, Ubqln1, UGT1A6, Ugt2b15, Uqcrc2, Uqcrh, Urah, Urod, Usp14, Utp3, Vps29, Vps9d1, Vtn, Wbp1l, Wdr12, Wfdc2, Xpo1,
Ybx3, Yipf5, Yrdc, Ywhah, Zfp36l1, Zmat2

Gene set: Diphenhydramine-263 uM in DMSO-Rat-Primary rat hepatocytes-0.67d
